TMEM245
Homo sapiens, CM4AI KOLF21J CRISPRi Gene Perturbation Atlas, Harmonizome

Up-regulated genes (243):
HIF1AN, KCNC4, TMEM151A, SLC23A3, HPCAL1, IL1RAPL1, SQOR, CD160, RGS4, SEPTIN12, CREB3, KCNJ8, NANOGNB, CLEC4D, TPH1, KEL, WFIKKN2, PRTN3, ANKRD30B, KCNK9, PRSS21, CYP2C19, ASMT, CIMAP2, WFDC1,
PSORS1C1, MOB1B, STAT5B, CUL9, C10orf90, TAPBPL, SLITRK1, SMIM29, LIPK, AMER2, MLLT10, OR52N2, LY6G6C, XKR3, EPHA10, DRGX, TNFRSF6B, LRRC9, EXD1, ATXN7, TUBA4B, TBX15, HAO2, TREM1, IGIP,
MS4A15, PAGR1, BTG4, SUPT4H1, UCN, TMEM237, AKR1C2, CALR3, PTGDR, LRRC31, PCED1B, RAD18, CYP2C18, TM4SF5, RPP30, FOXJ3, SAMSN1, TPPP, BTN2A2, C10orf105, DNAI7, TAF9B, SKOR2, TRIM77, PLEKHN1,
ENTPD3, TAS2R31, GCOM1, P2RY6, TEX53, PLA2G2C, BGN, TEX12, GHRH, CPLANE2, FHL3, PRH2, LEMD3, ACR, C3orf22, AQP10, OR56A3, EFCC1, CFAP107, NAPB, G6PC1, MPZL2, ZPLD1, NIM1K, MAJIN,
CRYL1, NFATC1, SLC22A25, TMEM176B, GPR84, PLCH2, CHRNG, COL4A6, EPCIP, MAGEA12, DDI2, DHX34, PEAK3, COPA, FGF9, BTNL8, ALOX15, BDKRB2, HCRTR1, AZU1, CPSF4L, TMEM236, CCDC160, KDELR1, NIBAN3,
OLIG3, OTOP2, ANXA13, PPP4R1, KLF4, HDAC10, PCDHB13, CD36, C10orf67, CDH22, TXNDC8, PCDH20, L2HGDH, ZNF507, TDRD1, CABP4, PIGZ, B3GNT4, MRC1, SLC6A18, TBC1D10B, AMER3, SPATA46, EMP1, CIMAP1D,
PHGR1, F5, PMP2, RIIAD1, H2AC19, ATP12A, CYP2D6, TNFRSF13B, H4C12, CYP21A2, SEPTIN11, FGF8, GAGE2A, RASD1, IFT52, ITGA10, H3-7, SPMIP10, ADH6, TPPP3, EPRS1, EFNA1, C17orf107, FABP12, GREP1,
APTX, OR52N4, LGALS2, TMEM229A, C15orf62, MLIP, APOL3, ADGRG3, WFDC13, NCR1, ANKRD13B, TSHZ1, CTAGE9, NLRP1, CD300A, PIP5K1C, SLC28A1, NOG, CLDN22, ACOT1, LOC122539214, FAM228A, ACSL4, CCR6, PGBDF,
OR10A2, GH2, ERAP2, EZHIP, PCDHB7, LRRC4C, TMEM61, HLA-DQB2, ARL8A, GINM1, WEE2, PCDHB11, NAPSA, SPRR2F, ENPP6, PGAM4, CHRNB2, ZNF510, PRSS54, PPP1R14C, AGR2, UTP11, MCM6, ACSS3, CH25H,
ACTR3C, NOD2, ANKRD61, PFKFB3, SPRING1, NUTM2D, TRAPPC1, TNR, MRPL39, INHBC, BTBD3, MEIOB, COX5B, CDK20, PEAR1, MCM9, HSPB9, CDC40
